Gene list: sirolimus-1221
Species: Homo sapiens
Database: Harmonizome dataset CMAP Signatures of Differentially Expressed Genes for Small Molecules
Set type: small molecule perturbation
Association: gene-small molecule associations by differential expression of gene following small molecule perturbation
Measurement: gene expression by microarray

Increased expression (99):
SLC2A1, CAMK1, DUSP4, CCDC9, KCNS1, PBXIP1, TRDMT1, CPS1, ZNF862, MSL3, BUB1, CDKN1C, PIM1, GPATCH2L, TM4SF1, HAUS5, FAM204A, PRKAR1B, COPZ2, PGAP1, ITGA2, RGS14, GRB7, GNA14, FGF13,
TFDP2, SPATA6, CFAP410, HAMP, RAPGEF2, ZNF667, AKR7A3, ZNF37BP, KLHL24, BCL11A, B3GALT4, ST6GAL1, H2AC14, N4BP2L2, NNMT, MRNIP, STUM, SLC25A30, EDIL3, PDCD4, COL6A1, LRRK1, H2AJ, VN1R1, CEP162,
PAK1, CYP3A5, PTGES, ING4, NTRK2, H4C4, TRIM29, ZC3HAV1, NR4A2, BTBD7, DSCAM, IFT70A, STON1, RB1CC1, SUPT20H, ZNF783, ACVR2B, VWA5A, TRIM25, DIDO1, CNNM1, YPEL1, PGPEP1, RNASE4, THRAP3,
MUC5B, CNPPD1, ATP9A, PPP1R7, EMP1, ZC3H13, PDGFRA, CDH6, ARMC8, ENTPD1, TNFSF15, RAB31, PHF3, CADM3, CACNB3, MT2A, SLC24A1, PMS2P3, PATZ1, HPS4, HMOX1, ENTPD5, CEP97, DSTYK

Decreased expression (98):
AEN, ANKEF1, ARSJ, BAK1, BGLAP, BMP4, CCDC86, CHKA, CIAO3, COBL, COPS7B, CRYBB2P1, CTPS1, DDIT4, DDX21, DDX31, DNAJA3, DNM1, DVL1, DYRK3, EFNA3, EGLN1, EHD3, ELAVL2, EXTL2,
FAAP24, FAM50B, FOXC1, FUZ, GBX2, GDAP2, GLCE, GPRIN2, GRAMD2B, GRWD1, HSPA1A, IL17RA, INPPL1, KIAA0513, LZTR1, LZTS3, MAGEH1, MAK16, MAP6D1, MBOAT7, METTL8, MFSD11, MOB3B, MOXD1, MPP1,
MPP3, NAA16, NDUFAF4, NOC3L, NOP2, NT5DC3, NUDT3, PARP16, PCBP4, PDSS1, PEX11A, PHGDH, PISD, PMM2, POLR3D, POLR3K, PRICKLE3, PRPF38B, RABEPK, RARS1, RHBDF2, RNF25, RPP40, RRP1, SIRT2,
SLC1A3, SLC25A22, SLC25A38, SMG1, SOWAHC, SPATA2L, STAG3L1, STEAP3, STIM1, THAP12, TMA16, TMEM242, TMEM40, TRAIP, TYW2, WDR3, WDR43, WDR46, WDR74, YRDC, ZC3H3, ZNF143, ZNHIT2
